Organism: Mus musculus
Source: Enrichr library Gene Perturbations from GEO
Set type: genes differentially expressed after knockdown, knockout, mutation or overexpression of the named gene
Resource: http://www.ncbi.nlm.nih.gov/geo/

Up-regulated or higher (214):
Socs3, Pgk1, Rps18-ps6, Fbp1, Gm6788, 2010204K13Rik, P4ha2, P4hb, Ndufv3, Nrp1, Rpl28, Anxa5, Ier3, Gapdh, Gpx4, Tubb2b, Rgs2, Ndrg2, Rplp2, Gm5643, Slc2a1, Anp32b, Plpp3, Mcl1, Rpl24,
Stx16, Pfkp, Cuzd1, Samhd1, Spink1, Epas1, Dpysl2, Rpl14, Rpl38, Prss1, Rpl13, Rbms3, Hhex, Sycn, Sst, Map1lc3a, Atp5f1d, Isg20, Gm10268, Gm9790, Tpi1, Tmem130, Kdr, Errfi1, Rpl34,
Bnip3, Pdia2, Hint1, Egln1, Egln2, 1810028F09Rik, LOC100044627, Stmn3, Ins2, Cox6b1, Bex1, Snhg8, Pls3, Dbi, Ypel2, Arl3, Ndn, Lonp1, Snrpe, Rpl36, Gm5526, Cd24a, Pfkl, Rpsa, Cd81,
Reg1, Ldha, Gm16374, Arhgap36, Pkm, Dmbt1, Taf13, Ace2, Gm10269, Rps27a, Sparcl1, LOC100048552, Creld2, Rpl31-ps12, Camk2n1, Lpl, Rnf145, Ddit4, Pom121, Bmpr2, LOC100503055, Eno1b, Dnaaf4, Nfkbia, Tuba1b,
Tmsb15l, Atf3, 4930526I15Rik, Rps26, Serpine2, Aldoa, Rps16-ps2, Rpl35a, Nbr1, Tma7, Apoe, Reg2, H4c3, Gsn, Rbp4, Uba52, Ift81, Rpl27a, Tmed6, Nrsn1, Ly6a, Ndrg4, Dner, Pdk1, Abca8a,
Gpi1, Rps28, Bnip3l, Gm8225, Rpl10a, Rpl7a, Atp5mc3, Rps27rt, Nrep, Vip, Smim22, Agpat4, Rps5, Mif, Col3a1, Prss3, Ndrg1, Dctn3, Scg2, Prom1, Anapc13, Rpl17-ps9, Rpl3, Rps2, Stmn1,
Rps19, Txnip, Clcn3, Ndufa1, Pgd, Cntd1, Cst3, Plagl1, Dusp1, Lgals1, Gm16409, Nupr1, C78339, Rpl13a, Rpl39-ps1, Hmgn1, Cav1, Tbca, Rplp1, Sgk1, Hexa, Rpl35, Rpl26, Rtn3, Itm2c,
Gdpd3, Ppy, Pfn2, Alkbh5, Cox7a2l, Pyy, Pam16, Sdc4, Klf4, Rps29, Rps12, Fam162a, Retreg1, Ly6c1, Krtcap2, Fhip2b, Tuba1a, Adm, Cox6a1, Dcn, GM3601, Ankrd37, Pcbp1, Sez6l2, Prelid1,
H1f0, Tcim, Rps11, Egr1, Rpl22, Pcbd1, Fau, Eid1, Pla2g1b, Jun, Smim48, F2r, Vtn, Pgam1

Down-regulated or lower (386):
Prpf8, Vps26c, Tceal8, 2900001G08Rik, H3f5, Nell1, Gm7334, Sars1, Eif3e, Nrip2, Clps, Fam151a, Zkscan16, Tm4sf4, Atp8b1, Plcxd2, Ncoa4-ps, Srp54a, Chst11, Slc35b1, Atp6v0c, Rap1gap2, Phyh, Scpep1, Cdk8,
Chgb, Spcs2, Rnf115, Vbp1, Nt5c3, Smim14, Bmi1, Ucn3, Cox6a2, Rpgrip1, Slc25a5, Vamp4, Ambp, Hadh, Enpp2, Dazap2, Selenos, Lrrn1, Cpa1, Srp68, Vcp, Sec13, Sar1b, Hdac11, Enpep,
Chga, Copb2, Rpn2, Adnp, LOC100503721, Amy2a4, Fos, G6pc2, Tusc1, Cela3b, Ddc, Esrp1, Reg3b, Tjp1, Magt1, Ids, Matr3, Wdr7, Scg5, Prss2, Glyr1, LOC100504949, Kdm2b, Serpina10, Atp2a2,
Ctss, Ubl3, Snrnp27, Cnn3, Gps1, Arpc5, Lrrc58, H2-L, Snx17, Slc4a7, Clasrp, Gjd2, Copa, Prps1, Ang, Dennd11, Ubb-ps, Uso1, Foxa2, Maob, Mia2, Zbtb33, Pde3b, Ndufs2, Cpb1,
Clk1, Asah1, Uri1, Slc30a8, Rnf185, Fkbp9, Lypla2, Ccnd2, Morf4l1-ps1, Atp6ap2, Actr3, Mlxipl, Uqcrc2, Dennd4c, Copg1, Zmpste24, Xbp1, Papss2, LOC100048884, Tars1, Cyc1, Klk1b9, Neurod1, Ubr4, Bex3,
Lyplal1, Mtmr7, Asns, Supt5, Tspan13, Rab6a, Qdpr, Arfgef3, Slc2a2, Prss3b, 2810001A02Rik, Dnajc12, Nedd4, Hsp90b1, Tox3, Unc80, Srpra, Sumo2, Gm13430, RAB1, Fmo1, Mdh2, Ezr, Cmpk1, Arfgap2,
Cope, Slc7a14, Chic1, Ap1s2, Akr1c13, Gm19579, Timm44, Try5, Fpgt, Ero1a, Elovl5, H2-D1, Dsp, Washc5, Kcnh3, Cltrn, Mrfap1, Krt7, Rpl4, Spc25, Gorasp2, Immp1l, Syt14, Vps35, Nipal1,
Cnbp, Sqle, Hspa13, Oaz1, Cggbp1, Ywhaq, Psmb4, Rap1b, Akr1c14, Fam246a, Peg3, Prkacb, Adh1, Nckap1, Wfs1, Cpa2, Fth1, Akirin1, Dnaja1, Tmed9, Hipk3, Rnase4, Tacc2, Il1r1, Saxo6,
Noazfp, Canx, Sphkap, Cct6a, 2610002J23Rik, Cdh1, Pdia3, Prkd1, H2bc4, Pcsk2, Lrp11, Kcnk16, Hbb-b1, Dynlt1a, Clint1, Mcf2l, Dnajb9, Manf, Eif1, 4833439L19Rik, Pappa2, Ccpg1, Slc33a1, BC094435, Ptprn2,
Zg16, Tmem126a, Actb, Ssr3, Hmgn2-ps1, Srp14, Gp2, Slc3a2, Cdhr1, Rbbp7, Gad1, Ttr, 2610319H10Rik, Acly, Smim10l1, Msantd4, Ugt2b34, Ngdn, Tceal9, Fen1, Hepacam2, Tbc1d15, Ppia, Resp18, Spint2,
Xist, Ghr, Prnp, Ptch2, Arf1, Atp7a, Defb1, Clptm1l, Slc37a4, Cela2a, Eif4a2, Akr1a1, Selenop, Hook1, 4930563E22Rik, Sec22b, Cela1, Pnma8a, Rheb, Rragc, Cct5, Slc30a5, Dnajc7, Klhl7, Lgals3bp,
Serpinb6a, Pank3, Sumo1, Pisd, Anapc5, Ran, Dstn, Aplp2, Tcl1b3, Sec24d, Prrc2b, Ociad2, Naga, Hsph1, Srp72, Rpn1, Degs1, Ank, Gm8615, Akr1c12, Pik3cd, Rpl6, Sf3b4, Stt3a, Ahsa2,
Sec16a, Sqstm1, Copz1, Ubc, Serp1, Lars1, Fh1, Slc2a5, Fat1, Ctrl, Sar1a, Romo1, Hadhb, Emb, Hspa1b, Dnaja4, Tfg, Psap, Taf9-ps, Lman1, Ero1b, Nme1, Herpud1, Chmp5, Sec61a1,
Man1a, Rplp0, Slc35f5, Gcsh, Zfp667, Fam120aos, Glul, Mageh1, Lamp2, Scgn, Fkbp1b, Slc16a12, Trappc6b, 1810009J06Rik, Efhd2, Exph5, Insm1, Mt2, Gm4076, Cel, Gars1, Sf3b1, Arcn1, Lgalsl, Tmem50b,
Hopx, Acaa1a, Trpm5, Cox7a2, Dmxl2, Atp5f1b, Rnase1, Atp6v0e, Kpna2, Saraf, Lamtor3, Prss53, Spcs3, Prune2, Entpd3, Paip2, Ddb1, Ftl1, Armcx3, Tomm20, Actg1, Ddx3x, Sec23b, Selenof, Pnlip,
Ano6, Rab7, Rpia, Ftl2-ps, Psenen, Creg1, 1200015M12Rik, Tram1, Cfap36, Upf3b, Maged1

Set: Vhl KO mouse GSE11484 sample 2527
Study: GSE11484
